# GSE202434,GSE202438 4 V 0 TALAZOPARIB HUMAN (part 2 of 2)

Organism: Homo sapiens
Source: Enrichr library RummaGEO DrugPerturbations 2025
Set type: genes differentially expressed after treatment with a drug or compound
Resource: https://rummageo.com/

Up-regulated or higher, continued:
MYO5A, DHPS, COL12A1, VPS9D1, C2orf42, EXOC6B, NCOA1, NKX2-8, TMC4, LRP10, TET3, MICALL1, MDGA1, NFKBIA, PLXNA3, CDK14, NDRG1, LGALS1, JUN, SRGAP2, CRYL1, ABCA5, HERPUD2, PEX11B, RBM43,
SAMD4A, RTBDN, PAG1, H1-2, CUL7, NCSTN, ARFGEF1, CCDC92, UBA7, SFI1, CRTC2, COL5A1, UBE2Q1, UBE2Z, MYL12A, XKR5, SYT16, CDKN3, MEF2D, RNF144B, SPRR1B, TTYH3, MATN2, PRPS2, CHST12,
PBX1, KLHL28, ITPKC, ECH1, WNT4, FNBP1L, IFT27, KLK10, WDR83OS, FRAS1, PAPSS1, WNT2B, SLC25A42, MOSPD3, SH2D4A, RALGAPA2, BAZ2B

Down-regulated or lower (1773):
AACS ABCB6 ABCB9 ABCC2 ABCC5 ABCE1 ABCF3 ABHD17C ABHD8 ABITRAM ABTB2 ACACA ACAD9 ACER3 ACLY ACO1 ACP5 ACTL6A ACTR1A ACTRT3 ADAM8 ADD2 ADGRE1 ADH5 ADI1
ADIPOR1 ADO ADORA2B ADPGK AEBP2 AEN AGO3 AGPAT3 AGPAT4 AGTR1 AHCTF1 AHCY AIDA AIFM2 AIMP1 AJAP1 AK1 AK2 AK6 AKIRIN2 AKR1C1 AKR1E2 AKT1S1 ALDH16A1 ALDH18A1
ALDH2 ALDOC ALG2 ALG5 ALKBH2 ALKBH3 ALKBH5 ALOX12 ALS2 ALX1 AMZ2 ANAPC13 ANAPC5 ANAPC7 ANKRD22 ANP32A ANTXR2 ANXA1 ANXA10 ANXA11 ANXA6 ANXA7 AP1M1 AP2A2 AP2M1
AP2S1 AP3M1 APCDD1L API5 APOBEC3G APOE APOL1 APOL2 APOL3 AQP3 ARAF AREG ARF1 ARF3 ARFGAP2 ARFIP2 ARHGAP1 ARHGAP45 ARHGDIB ARHGEF16 ARHGEF19 ARHGEF25 ARL11 ARL5A ARMCX2
ARMH3 ARPC1A ARPC3 ARRB2 ARSI ARSJ AS3MT ASAH2B ASDURF ASF1A ASPH ATAD1 ATAD3C ATF5 ATF7IP ATG12 ATG4A ATP11C ATP2A2 ATP5F1B ATP5F1C ATP5IF1 ATP5MC3 ATP5MF-PTCD1 ATP5PB
ATP6V0B ATXN7L2 ATXN7L3B AURKA AURKB AVPI1 B3GALNT1 B3GALNT2 B3GNT3 B3GNT9 B4GALNT1 BABAM1 BAG2 BAG3 BAIAP2L2 BAK1 BAZ2A BCAP29 BCAT1 BCAT2 BCCIP BCL7A BDH1 BDNF BHLHA15
BICD2 BLM BLOC1S2 BLTP2 BLTP3B BMAL2 BMS1 BNC1 BORA BPNT1 BRD9 BRIX1 BSG BST2 BTAF1 BTBD6 BUB1B-PAK6 BUB3 BZW1 C12orf43 C17orf107 C1orf216 C1orf35 C1QBP C2orf69
C5orf58 C6orf120 CA8 CABYR CACNA2D1 CACUL1 CACYBP CADPS2 CALHM2 CALM1 CALM3 CAMK1 CAMK2D CAMK2G CAMKK1 CAMKK2 CAND1 CAP1 CAPN2 CAPRIN1 CAPRIN2 CAPZA1 CARD10 CARD16 CARNMT1
CASP10 CASP4 CASP8 CAVIN2 CBR1 CCDC144A CCDC28B CCDC51 CCDC59 CCDC8 CCDC91 CCL26 CCNA2 CCNB1 CCNB2 CCNC CCND1 CCNI CCSER2 CCT2 CCT4 CCT5 CCT6A CD274 CD276
CD44 CD6 CD68 CD74 CD82 CDC25B CDC40 CDC42EP2 CDC42EP5 CDCA5 CDCA8 CDCP1 CDH15 CDH4 CDHR1 CDK1 CDK2AP1 CDK4 CDK8 CDX2 CENATAC CENPL CEP170 CEP43 CEP55
CEP78 CFLAR CGAS CHAC1 CHAC2 CHCHD2 CHCHD3 CHID1 CHORDC1 CHRM3 CHRNB1 CHST3 CHUK CIAPIN1 CIB1 CISD1 CISD2 CKAP4 CKMT1B CLDN12 CLEC2L CLIC1 CLN6 CLPB CLTC
CMBL CMTM3 CMTM8 CNIH2 CNOT2 CNRIP1 COA6 COA7 COASY COBLL1 COL16A1 COL17A1 COL9A3 COMT COPS3 COPS8 COPZ1 COPZ2 COQ3 CORO1B CORO1C CORO2A COX15 COX5A COX6A1
COX8A CPLX1 CPNE8 CPSF4 CRACDL CRACR2B CRISPLD1 CRTC3 CRY1 CS CSE1L CSNK2B CSRP1 CSRP2 CSTF2T CTBP2 CTC1 CTDNEP1 CTPS1 CTSB CTSC CTSL CUTC CWC27 CWF19L1
CXCL1 CXCL11 CXCL12 CXCL8 CXXC1 CYB5B CYB5R1 CYB5R4 CYFIP1 CYP3A7-CYP3A51P CYP51A1 CYREN CYRIB CYSRT1 CYTH2 CZIB DBF4 DBN1 DCAF4 DCLRE1A DCP2 DCTD DDAH2 DDB1 DDIAS
DDIT3 DDIT4 DDX11 DDX23 DDX39B DDX3X DDX41 DDX47 DDX50 DDX54 DDX55 DDX56 DEGS1 DENR DFFB DGKG DGKZ DHCR24 DHCR7 DHX37 DIABLO DIAPH2 DIMT1 DIS3L DKK1
DLAT DLG5 DLK1 DLX1 DNAH10 DNAH2 DNAJA2 DNAJA4 DNAJB11 DNAJB12 DNAJC21 DNAJC7 DNAJC8 DNAJC9 DNER DNM1 DNM1L DNMBP DNPEP DOCK4 DPF2 DPP3 DPPA2 DPYD DRC9
DRG2 DUOXA1 DUS3L DUSP10 DUSP2 DUSP4 DUSP5 DUSP6 DYNC2I2 DYRK1B DYRK3 DYSF E2F7 EBF3 ECD ECHDC1 ECHS1 ECI2 ECM1 EDC4 EDRF1 EED EEF1A2 EEF1B2 EEF1D
EEF1E1 EGF EGFL7 EGFLAM EHD2 EIF2A EIF2B1 EIF2B3 EIF2S2 EIF3A EIF3I EIF3J EIF4A1 EIF4E EIF4G1 EIF4H EIF5 EIF5A2 EIF6 ELAC2 ELL2 ELMO1 ELOA ELOVL1 ELOVL6
EMC1 EMC10 EMC6 EMILIN2 EML3 EMP1 EMP3 ENG ENOPH1 ENTR1 EPCAM EPDR1 EPGN EPHA2 EPHB2 EPHX1 EPRS1 ERC2 ERCC1 ERCC2 ERCC6 EREG ERGIC2 ERLIN1 ERMP1
ERP29 ERVMER34-1 ETF1 ETFA ETFB ETFRF1 ETV1 ETV5 EWSR1 EXOC6 EXOSC1 EXOSC4 EXOSC8 EXT2 EYA2 EZR F5 FADS2 FAM120AOS FAM178B FAM204A FAM216A FAM241A FAM241B FAM3B
FAM50B FAM53C FAM89B FAM90A1 FANCI FAR2 FASN FASTKD2 FBLIM1 FBN2 FBXL13 FBXL15 FBXL19 FBXO2 FBXO22 FBXO28 FBXO45 FCHO1 FGF11 FGF13 FGFBP1 FGFR1OP2 FHOD1 FIGNL1 FKBP10
FKBP11 FKBP1A FLII FLVCR1 FMN2 FOSB FOXA1 FOXJ1 FRA10AC1 FRG1 FRRS1 FSCN1 FSD1 FST FTL FUCA2 FURIN FUZ FXR1 FXYD5 GABRQ GAMT GANAB GAPDH GARIN5A
GAS6 GATA2 GATAD2A GATC GBGT1 GCAT GCFC2 GCNT2 GDF11 GDF15 GDPGP1 GEMIN7 GFUS GHDC GHITM GJB4 GK GLIPR1 GLO1 GLRX GLRX2 GLRX3 GM2A GMPS GNA15
GOLM1 GOLT1A GORASP2 GOT2 GPAM GPAT3 GPATCH4 GPCPD1 GPD2 GPN2 GPN3 GPNMB GPX2 GPX3 GPX7 GRB10 GRIN2D GRINA GRK5 GRTP1 GRWD1 GSDMD GSTO1 GSTP1 GTF2A2
GTF2H1 GTF2H2 GTF2H2C_2 GTF2H3 GTF3A GTF3C3 GTF3C6 GTPBP6 GTSF1 GUF1 GUK1 GULP1 GYG1 GYS1 GZF1 H2AJ HACD3 HAS2 HBEGF HCCS HCFC2 HCLS1 HDAC1 HDAC3 HDDC2
HDHD3 HEATR1 HEATR3 HEBP1 HECTD2 HES7 HEXIM1 HHEX HIF1AN HKDC1 HLA-DPA1 HLA-DRA HLA-DRB3 HMCES HMGA1 HMGA2 HMSD HNRNPA1 HNRNPA3 HNRNPF HOXB2 HOXB8 HOXD13 HOXD4 HPCAL1
HPS6 HS3ST1 HS3ST3A1 HS3ST3B1 HSD17B12 HSD17B8 HSP90AB1 HSP90B1 HSPA1A HSPA1B HSPA4 HSPA4L HSPA8 HSPA9 HSPB1 HSPB8 HSPD1 HSPE1 HSPH1 HUS1 HVCN1 HYI HYLS1 HYOU1 IARS1
ICAM1 IDE IDH3A IDS IER3 IFI27 IFIT3 IFITM1 IFITM2 IFNLR1 IFRD1 IGF2BP1 IGF2BP2 IKBIP IL1A IL1B IL6R IL7R INA ING3 INPP5A INPP5F INTS13 INTS14 INTS7
IPO8 IPO9 IPPK IRF7 IRX4 ISCU ISG15 ITGA2 ITGA5 ITGAE ITPRIP ITPRIPL1 IVD JMJD4 KANSL2 KARS1 KBTBD8 KCNK5 KCNS1 KCTD10 KCTD12 KCTD14 KDELR1 KDELR2 KDM2B
KHSRP KIAA1191 KIF11 KIF1A KIF21A KIF23 KIF2C KIF3A KIF3B KIFBP KLC3 KLHL25 KLHL42 KLHL8 KLK8 KMT5A KNSTRN KNTC1 KPNA1 KPNA2 KPTN KRABD1 KRR1 KRT18 KRT6A
KRT8 KRT81 KXD1 LAD1 LAMA2 LAMC2 LANCL2 LAP3 LARGE2 LARP4 LAYN LBR LDB2 LDHA LDHB LDHD LDLR LDLRAP1 LETM2 LGALS9C LHX1 LIFR LIG4 LIMA1 LIMK1
LIN28B LLGL1 LMBR1 LMO2 LOC112694756 LPAR1 LPAR2 LPAR3 LPIN1 LPXN LRG1 LRIG1 LRP12 LRP8 LRRC41 LRRC42 LRRC61 LRRC8A LRRC8B LRRK1 LSG1 LSM12 LTBP3 LTK LVRN
LY6D LY6K LYNX1 LYRM2 LYRM7 LZTS1 M6PR MAB21L1 MACF1 MACROH2A1 MAGEA10 MAGED4 MAGOHB MAIP1 MALL MAP2K3 MAP2K4 MAP4K2 MAP7 MAPK13 MAPK6 MAPRE2 MARCHF5 MARK1 MARS1
MARS2 MARVELD1 MAT2A MBD4 MBD6 MBOAT1 MBOAT7 MCCC2 MCFD2 MCRS1 MCTP1 MCU MCUR1 MDK MDP1 MED10 MED12 MED16 MED21 MED8 MESD METAP1 METAP2 METTL1 METTL16
METTL2B MFAP2 MFN2 MFSD2A MICA MICB MID1IP1 MIS12 MIURF MKNK1 MKNK2 MKRN3 MLKL MLLT11 MLXIPL MMAB MMACHC MMP1 MMP17 MMS19 MOCS1 MOCS2 MOK MOV10 MPDU1
MPHOSPH6 MPHOSPH9 MPV17L MRAP2 MREG MRGBP MROH6 MRPL11 MRPL13 MRPL18 MRPL21 MRPL3 MRPL37 MRPL40 MRPL42 MRPL43 MRPL46 MRPL47 MRPL48 MRPL49 MRPL50 MRPS10 MRPS11 MRPS15 MRPS16
MRPS18B MRPS31 MRPS35 MRRF MSANTD3 MSN MT1E MTARC1 MTCH2 MTG2 MTMR12 MTMR2 MTPN MTREX MTRF1L MTRFR MTRR MUSK MVK MVP MX1 MX2 MYADM MYEF2 MYG1
MYH15 MYL9 MYO1E MYORG MZT1 NAA15 NAA25 NABP1 NACA NACC2 NAE1 NAP1L1 NAPRT NAPSA NAV3 NBEAL2 NCBP2 NCOA3 NCOA4 NDN NDRG3 NDRG4 NDUFA2 NDUFA5 NDUFAF1
NDUFAF4 NDUFB3 NDUFB8 NDUFC1 NDUFS3 NDUFS4 NEFH NEIL3 NEK9 NELFCD NFASC NFYC NGRN NHERF1 NIBAN1 NIPA1 NKX2-3 NLN NLRP2 NLRP2B NMD3 NME4 NOC3L NOC4L NOL10
NOL12 NOL3 NOLC1 NOSIP NOXO1 NPM1 NPM3 NQO1 NR1H2 NRAS NRBF2 NRG1 NRIP3 NRROS NRSN2 NSMCE4A NT5C NT5DC1 NT5E NTM NTSR1 NUDT11 NUDT22 NUDT4 NUP107
NUP133 NUP153 NUP188 NUP205 NUP37 NUP43 NUP62 NUP88 NUTF2 NVL NXPE3 OAS1 OAS2 OAS3 OAT OAZ2 OBSCN ODR4 OGDH OLA1 OR10S1 OR2L13 ORMDL1 OSER1 OSMR
OTUB1 P2RY2 P4HA2 PACC1 PACSIN3 PADI3 PAFAH1B1 PAGR1 PAICS PAK1IP1 PANK4 PAPOLA PARD6A PARL PARP1 PBX2 PCBD1 PCBP2 PCCB PCDH7 PCDHB16 PCDHGA5 PCGF5 PCGF6 PCID2
PCLO PCMT1 PCOLCE2 PCSK6 PCSK9 PCYT1A PCYT1B PDCD11 PDCD2L PDCL3 PDHA1 PDHX PDLIM4 PDLIM7 PDPK1 PDZD8 PEBP1 PEF1 PEG10 PER1 PEX5L PFKM PGAM4 PGAM5 PGAP4
PGM3 PHF1 PHF23 PHF5A PHGDH PHLDA1 PHLDA2 PID1 PIDD1 PIGX PIK3R2 PIP4K2C PIPOX PISD PITHD1 PITRM1 PKM PKN1 PKP1 PLA2G15 PLA2G4F PLAGL1 PLAU PLAUR PLCD3
PLEKHA4 PLEKHB2 PLEKHG6 PLIN3 PLIN4 PLK2 PLK4 PLOD1 PLP2 PLPP2 PLRG1 PLS1 PLTP PML PNKP PNPLA5 PNRC2 POLE POLGARF POLK POLR2G POLR2H POLR2L POLR3A POLR3B
POLR3G POMP POP5 POPDC1 POPDC3 POU3F4 PPA1 PPFIBP1 PPIB PPID PPIE PPIF PPP1CC PPP1R11 PPP1R2 PPP1R9A PPP2R1A PPP2R2A PPP2R2C PPP2R2D PPP2R5B PPP4R3C PPP5C PRAME PRC1
PRDM4 PRDX1 PRDX3 PRDX5 PRELID3B PREX1 PRKAR2B PRKD2 PRKRA PRMT1 PRMT2IP PRMT7 PRNP PROB1 PROC PROCR PROM2 PRPF31 PRPF4 PRPF40B PRPSAP2 PRR13 PRXL2A PSAT1 PSEN2
PSMA1 PSMA4 PSMB1 PSMB2 PSMB5 PSMB6 PSMB7 PSMC1 PSMC2 PSMC3 PSMC5 PSMD12 PSMD14 PSMD2 PSMD6 PSMD9 PSRC1 PTGES2 PTGES3 PTGFRN PTGR1 PTGS1 PTHLH PTP4A1 PTPN1
PTPN11 PTPN20 PTPRA PTS PURB PUS1 PUS7L PWP1 PXDN PYCARD PYCR2 PYGB PYY QTRT2 RAB1B RAB21 RAB30 RAB35 RAB38 RAB3A RAB3B RABEP1 RABIF RAC2 RAN
RANBP9 RAP1GAP RARB RASA3 RASGEF1A RASGRF2 RASGRP2 RASL11A RASSF8 RBBP5 RBM12 RBM28 RBM34 RDH11 REPS1 RESF1 RFC4 RFC5 RFK RGS18 RGS2 RHOF RINT1 RIOK1 RIOX2
RITA1 RLIG1 RMDN3 RMND1 RNASE7 RNASEH1 RNF10 RNF111 RNF114 RNF126 RNF208 RNF40 RNF41 RNFT2 RNGTT RNLS RNPEP ROM1 RPAP3 RPL21 RPL22L1 RPL4 RPL6 RPLP0 RPLP1
RPN2 RPP25 RPP30 RPP40 RPS10-NUDT3 RPS24 RPS26 RPS6KA1 RPSA2 RRAD RRP12 RRP8 RSRC2 RTCA RTEL1 RTN3 RTN4IP1 RTTN RUVBL2 RWDD4 RYR2 SACK1D SAE1 SAMD5 SAMHD1
SAR1A SARS1 SART3 SBNO1 SCAF1 SCAMP2 SCARB1 SCD SCNN1A SDCCAG8 SDHB SDHD SEC14L3 SEC23B SEC23IP SEC24C SEC61A1 SEC63 SECTM1 SEL1L3 SELENOS SELENOT SELENOW SEMA3A SEMA4B
SENP3 SENP5 SEPHS1 SEPHS2 SERPINB1 SERPINB9 SERPINE2 SERPINH1 SET SETD1B SETD7 SF3A3 SF3B3 SFTPA2 SFXN1 SFXN2 SFXN4 SGCZ SH2B3 SH3BP1 SH3KBP1 SH3PXD2A SHC1 SHLD2 SHMT2
SHPK SHROOM1 SHROOM2 SIM1 SIN3B SINHCAF SLC10A4 SLC12A8 SLC16A1 SLC16A9 SLC17A9 SLC1A5 SLC25A11 SLC25A2 SLC25A21 SLC25A22 SLC25A3 SLC25A4 SLC29A2 SLC2A1 SLC2A8 SLC35F2 SLC35G1 SLC37A4 SLC38A1
SLC39A4 SLC41A1 SLC43A3 SLC45A3 SLC68A1 SLC6A11 SLC6A15 SLC7A1 SLC7A8 SLC8B1 SLC9A1 SLC9A7 SLCO4A1 SLFN13 SLIT2 SLPI SMARCD1 SMG7 SMIM10L1 SMIM15 SMIM20 SMNDC1 SMPD2 SMUG1 SMYD2
SMYD3 SNAP47 SNAPC5 SNRNP27 SNRNP40 SNRPA1 SNRPC SNRPN SNUPN SNX3 SOAT1 SOAT2 SOX15 SOX17 SPAG7 SPANXD SPATA31C1 SPHK2 SPIDR SPINDOC SPMIP5 SPMIP9 SPRED1 SPRED2 SPRING1
SPRY2 SPRY4 SPRYD3 SPRYD4 SPX SQOR SRC SREBF1 SRFBP1 SRP72 SRPK1 SRPRB SRRT SRSF5 SRSF9 SSH3 SSR3 SSRP1 ST13 ST3GAL1 ST3GAL6 STAMBPL1 STAT1 STAT6 STAU1
STC1 STEAP1 STEAP1B STIL STIP1 STK17A STK17B STK33 STK38L STK40 STN1 STRBP STRIP2 STS STX16 STYK1 SUB1 SUPV3L1 SUV39H1 SUV39H2 SVIP SYAP1 SYK SYNCRIP SYNM
SYS1 SZRD1 TAC4 TACC2 TAF13 TAF1A TAF7 TAF9 TANGO2 TAOK3 TARDBP TARS1 TARS3 TATDN3 TAX1BP3 TBX3 TCF25 TCF7L2 TCN2 TCP1 TCTN3 TDG TEAD2 TERT TESMIN
TEX10 TEX30 TFAM TFAP2E TFB2M TFCP2 TFEC TFPI2 TFRC TGFA TGM2 THBD THUMPD2 THY1 TIAL1 TICRR TIMM10B TIMM17A TIMM23 TINAG TIPIN TJP2 TLR4 TM4SF19 TM7SF3
TMA16 TMC5 TMC6 TMED7-TICAM2 TMEM106C TMEM11 TMEM120B TMEM125 TMEM138 TMEM144 TMEM154 TMEM161A TMEM167A TMEM183A TMEM200A TMEM268 TMEM33 TMEM41A TMEM45B TMEM63B TMEM69 TMEM87A TMEM92 TMEM97 TMPO
TMPRSS11E TMX2 TNFRSF10A TNFRSF8 TNFSF13 TNPO3 TNS1 TOLLIP TOMM20 TOMM22 TOMM34 TOP1 TOP1MT TOR1A TOR1B TOR4A TOX2 TOX4 TP53I11 TP53RK TPCN1 TPM2 TPM4 TPMT TPPP3
TRDN TRHDE TRIAP1 TRIB2 TRIB3 TRIM14 TRIM44 TRIM58 TRIM8 TRIML2 TRIP6 TRMT112 TROAP TRPA1 TRPM2 TRPV3 TRPV4 TSEN15 TSLIG3B TSPAN1 TSPAN14 TSPYL2 TSR1 TSTD1 TTC1
TTI1 TTI2 TUBA1B TUBA1C TUBAL3 TUBB TUBB3 TUBGCP2 TWF1 TWNK TXLNA TXLNG TXNL4B TXNRD1 TYW5 UBA1 UBA5 UBC UBE2F UBE2J1 UBE2K UBE2L3 UBE2T UBE2V1 UBE3A
UBE3D UBL4A UBL7 UBR3 UBTD1 UCHL1 UCHL3 UCHL5 UCP2 UFM1 UFSP2 UGDH UGT8 ULBP1 ULBP2 ULK3 UMPS UNC119B UNC13D UNC45A UNC5B UPP1 UQCC6 UQCRFS1 URB2
USP13 USP15 USP18 USP30 USP32 USP38 USP45 USP46 UTP11 UTP25 VARS2 VASN VASP VAX1 VCL VDAC1 VDAC2 VEGFA VEGFC VEZT VIM VMP1 VPS18 VPS26A VPS33A
VPS37B VPS52 VPS72 VSIG2 VTI1B WAPL WBP11 WDR12 WDR18 WDR26 WDR3 WDR53 WDR73 WDR75 WNT7A WRAP53 WSB2 WWTR1 XAF1 XDH XPA XPNPEP1 XPOT XTBD1 YARS1
YARS2 YRDC YWHAQ ZBTB18 ZBTB2 ZBTB47 ZBTB9 ZC3H15 ZCCHC17 ZCCHC4 ZDHHC16 ZDHHC4 ZDHHC5 ZDHHC6 ZFHX4 ZFP3 ZFP57 ZFP64 ZFPM2 ZFR ZFYVE28 ZHX1 ZIC3 ZIK1 ZKSCAN2
ZMPSTE24 ZNF114 ZNF134 ZNF140 ZNF200 ZNF22 ZNF229 ZNF232 ZNF239 ZNF26 ZNF268 ZNF296 ZNF32 ZNF35 ZNF354C ZNF385A ZNF428 ZNF440 ZNF473 ZNF485 ZNF486 ZNF496 ZNF511 ZNF513 ZNF528
ZNF544 ZNF551 ZNF556 ZNF57 ZNF584 ZNF586 ZNF600 ZNF649 ZNF664 ZNF675 ZNF695 ZNF718 ZNF726 ZNF778 ZNF813 ZNF83 ZNF880 ZNF93 ZNRD2 ZSCAN12 ZW10 ZWILCH ZWINT

Study: GSE202434, GSE202438
